Organism: Homo sapiens
Source: CM4AI KOLF21J CRISPRi Gene Perturbation Atlas, Harmonizome

Up-regulated genes (171):
SPIC, LRRC25, ALB, CLEC6A, TAS2R20, OCM, GYPB, LONRF3, ELOA2, SSX3, YIPF1, P2RY13, TMEM42, PRSS41, KCNK9, SLC7A4, RNF227, NPEPPS, LAMB3, CCDC116, PRB1, PTP4A1, SLC17A1, TAF9B, ELOVL3,
LRRC71, TF, GNLY, OR9A4, DEFB108B, TCIM, IL12RB1, CBLN2, UTS2B, TGM2, GAST, MTNR1B, UTP14A, HSPB9, HTR1B, DOC2A, H1-8, CHIT1, H3-5, PRR22, C20orf204, ESYT2, TUBB1, CLCF1, PLXNB3,
GPATCH1, HRG, ARMCX5-GPRASP2, ARL14EPL, MUC17, NT5DC4, ATP8B3, MATN2, LRRC72, SELE, DNTT, HSD17B10, CELF3, STAM2, ZNF831, VIT, PCDHGC5, SPATA4, TMEM86B, ABCA8, PCDHA8, RBBP8NL, COX4I2, JCHAIN, GAGE13,
OR52N4, CA5A, SKOR1, DEFB135, MRPS9, PTH1R, AQP7, MARK3, RNF212, CXorf49C, FBXO39, ADAT3, PPP4R3A, IL5, PLAT, TPRKB, RHOXF2, ADAMTS17, ESX1, DRD4, C1orf116, PTPN20, LDB3, TRAM1L1, UTS2R,
ACOT1, EXTL2, ALDH3A1, SAA4, RHOC, LILRB4, ADRA1A, KCNA6, LOC124905976, IQCF2, TDRD6, PCDH8, CIAO2A, DRD2, MZB1, CTSS, ISL2, JADE1, ZG16B, DYTN, TESPA1, BTNL9, LRRC43, PCDHGA2, RSPH4A,
ASB12, MOCS2, LOC124906892, NREP, RHAG, ADAM20, PROKR1, NAA11, IRX4, CXCL2, FOXE1, DYRK2, ESPNL, TMEM238, FKBP14, SLC22A7, LRRC15, SFTA2, P2RX3, CHRNG, CLDN2, ZNF705A, ANKS4B, RBFOX3, H2BW1,
UGT1A1, MMP13, OR56A4, EDA2R, MAPK11, TMEM231, RLN3, HSD17B13, SCGN, C18orf63, WDR6, GPR26, PLEKHG7, ADORA3, SHH, H3C3, TEX26, PIGP, PRMT9, WFDC8, DMBX1

Silenced gene: RHPN1
